Organism: Homo sapiens
Source: Harmonizome dataset Tahoe Therapeutics Tahoe 100M Perturbation Atlas
Set type: drug perturbation
Association: gene-drug perturbation associations by differential expression of gene following drug perturbation
Measurement: gene expression by RNA-seq

Increased expression (100):
SPAG9, TAF1D, HSP90AA1, NUP58, SREK1, TRA2A, ECT2, HELZ, PABPC1, KMT2E, PDE4D, SNX14, MIS18BP1, RPLP1, MORF4L2, PNN, GOLGA4, SLC2A3, TOP2A, RBM39, NAMPT, RBPJ, STAT3, PDPK1, SET,
HNRNPU, SRP54, DGKD, COG5, WDR43, CXCL8, PHC3, WAC, CEP295, POLR2A, NR1D2, GBE1, SEC24A, RPL23, ARF4, MKI67, RAB1A, NOP58, RACK1, RPL11, PNPLA8, SBNO1, WDR45B, RPL36, RPS17,
RPL12, MAP2K1, PTPN11, RPL35, FOXJ3, PRPF39, SFXN1, TFRC, TUBB, PAIP2, TNRC6A, DDIT4, ATP13A3, YBX1, TFG, SIN3A, KIF20B, CEP192, HSPA8, AFTPH, MATR3, CLINT1, SURF4, DIAPH3, MED17,
NONO, EIF1, RPS2, PPFIA1, CHD1, TEX10, CKAP2L, MRPL3, ZBTB11, SSR1, XPO1, CCDC88A, KPNB1, ALG9, EIF2AK3, NCOA6, RAB6A, CIRSR, LUC7L3, AFF4, YWHAG, SMC3, ATP5F1E, SEC23A, EEF1A1

Decreased expression (100):
FNDC3B, GAPDH, HMGA2, CD44, IMMP2L, PLOD2, PRKCA, ZBTB20, ZC3HAV1, TMSB10, MACF1, ATXN1, AHNAK, INTS6, ITGA2, AGAP1, IGFBP3, PHLDB2, ATM, KCNMA1, DST, SLC38A2, SVIL, TANC2, VIM,
DPYD, LOC112694756, RIGI, LDHA, VCL, ZSWIM6, ATG7, HIVEP2, SEMA3A, ARHGEF28, SEMA3C, N4BP2L2, PALM2AKAP2, UACA, GPC6, FMN1, EGFR, PRSS23, ASPH, NALCN, EFNA5, NT5E, MAP4K4, SERPINE2, SMYD3,
BICD1, MBD5, PCED1B, ASAP1, PBX3, RAI14, BMPR2, PRR16, RAD51B, ANO6, FLNB, SAMD4A, CRIM1, FMNL2, NEDD4, MTHFD1L, ZNF609, IL1RAP, TAS2R14, PTK2, DCBLD2, ANXA2, DSCAM, ETV6, DDX5,
PHF3, RALY, THSD4, PCNX4, HDAC9, PKM, ITGAV, PARD3, SMURF2, IGF2BP3, OSMR, SH3KBP1, TRPC1, AKAP13, CANX, WWOX, ERC1, DDX17, EIF4G3, MYO9A, ANGPTL4, APBB2, AEBP2, FBXL17, DHX34

Gene list: Bestatin_SW 1271
Bestatin perturbation in SW 1271 cell line (Tahoe Therapeutics)
